Set: CPC006 RMGI 6H-losartan potassium-160.0
Species: Homo sapiens
Database: Enrichr library LINCS L1000 Chem Pert
Set type: genes differentially expressed after treatment with a drug or compound
Resource: https://clue.io/

Up-regulated or higher (58):
- ADGRB1 (adhesion G protein-coupled receptor B1)
- BABAM2 (BRISC and BRCA1 A complex member 2)
- CCDC22 (CCC complex scaffolding subunit CCDC22)
- CES2 (carboxylesterase 2)
- ATP6V0E1 (ATPase H+ transporting V0 subunit e1)
- HYAL4 (hyaluronidase 4)
- GZMH (granzyme H)
- DMP1 (dentin matrix acidic phosphoprotein 1)
- HESX1 (HESX homeobox 1)
- DOK4 (docking protein 4)
- NTRK2 (neurotrophic receptor tyrosine kinase 2)
- GPRASP3 (G protein-coupled receptor associated sorting protein family member 3)
- DICER1 (dicer 1, ribonuclease III)
- BLOC1S1 (biogenesis of lysosomal organelles complex 1 subunit 1)
- ERG (ETS transcription factor ERG)
- TMA16 (translation machinery associated 16 homolog)
- AOC4P (amine oxidase copper containing 4, pseudogene)
- ASS1 (argininosuccinate synthase 1)
- TLX2 (T cell leukemia homeobox 2)
- CDKN1B (cyclin dependent kinase inhibitor 1B)
- C6orf62 (chromosome 6 open reading frame 62)
- XPO7 (exportin 7)
- CHM (CHM Rab escort protein)
- HCN2 (hyperpolarization activated cyclic nucleotide gated potassium and sodium channel 2)
- GCAT (glycine C-acetyltransferase)
- RRP1B (ribosomal RNA processing 1B)
- CCR10 (C-C motif chemokine receptor 10)
- PVRIG (PVR related immunoglobulin domain containing)
- ST3GAL5 (ST3 beta-galactoside alpha-2,3-sialyltransferase 5)
- SLC25A46 (solute carrier family 25 member 46)
- ELAVL1 (ELAV like RNA binding protein 1)
- FUBP1 (far upstream element binding protein 1)
- ACSL5 (acyl-CoA synthetase long chain family member 5)
- ZNF862 (zinc finger protein 862)
- BCAS3 (BCAS3 microtubule associated cell migration factor)
- ARHGAP15 (Rho GTPase activating protein 15)
- CPNE3 (copine 3)
- CMPK1 (cytidine/uridine monophosphate kinase 1)
- H4C4 (H4 clustered histone 4)
- APOC1 (apolipoprotein C1)
- ZNF91 (zinc finger protein 91)
- ATP2A3 (ATPase sarcoplasmic/endoplasmic reticulum Ca2+ transporting 3)
- YJU2 (YJU2 splicing factor homolog)
- GP9 (glycoprotein IX platelet)
- PRB1 (proline rich protein BstNI subfamily 1)
- H2AC11 (H2A clustered histone 11)
- CSGALNACT2 (chondroitin sulfate N-acetylgalactosaminyltransferase 2)
- DDX19A (DEAD-box helicase 19A)
- ZNF83 (zinc finger protein 83)
- BLNK (B cell linker)
- ZNF821 (zinc finger protein 821)
- BMP7 (bone morphogenetic protein 7)
- DYNLL1 (dynein light chain LC8-type 1)
- OTUB1 (OTU deubiquitinase, ubiquitin aldehyde binding 1)
- DPYD (dihydropyrimidine dehydrogenase)
- HNRNPA3 (heterogeneous nuclear ribonucleoprotein A3)
- UBE3C (ubiquitin protein ligase E3C)
- BAHD1 (bromo adjacent homology domain containing 1)

Down-regulated or lower (113):
L1CAM, AKAP9, RGS12, PRY, AMPD1, ZNF768, SYNRG, KRT84, CLCNKB, CD24, PLEKHH3, ASPN, EAF2, TAX1BP1, EPHA3, DCAF11, HEATR1, XK, TBC1D1, WASF3, CDC14A, DNAH9, OTOF, DSN1, ITM2B,
PTMA, ST3GAL6, NRCAM, COX7C, CXCR5, ATP2B1, CRIPT, PMPCA, GPLD1, FGA, TCF12, ANKRA2, CRBN, ADRA2B, ATOSB, APEH, ADSL, AP2S1, ATP6V0C, PTPN13, GFAP, KIAA0319L, LIMCH1, P2RY2, ABHD6,
ITGB3, CCKAR, PTGDR, ADGRE5, LMNB2, DPF2, CD164, AOX1, INO80B, POU3F2, MARCHF1, KCTD13, PTBP2, KIF17, OSBPL7, MAB21L1, SYTL2, ACKR4, KNG1, IFNA14, TBPL1, BAZ2A, COCH, AGL, CD3E,
IGFBP1, ACVR1B, AAGAB, NRXN2, DNAJC6, NPM1, AMPD2, LHCGR, ATP13A1, BRF2, PPP2R5D, NRG1, HTR3A, LAMB2, KHDRBS3, CNOT6, WFDC8, BTBD3, ATXN1, PPP6R1, KIF18B, ECPAS, CREB1, ERLIN1, KAT7,
ANK1, TCP1, RBKS, NR4A2, STK39, COPZ2, SHTN1, RARB, RFC5, PNLIPRP2, PTPRC, NR2F6, IMPG1
